Organism: Homo sapiens
Source: Harmonizome dataset LINCS L1000 CMAP CRISPR Knockout Consensus Signatures
Set type: gene perturbation
Association: gene-gene associations by differential expression of gene A following perturbation of gene B
Measurement: gene expression by L1000 assay

Increased expression (250):
CASP10 TSPAN8 IFI27 PLAT IFI6 IFI44L LGALS13 ASPN DCN PLAAT4 PTK2 C3 DPYSL3 TNFSF10 THBS2 CP CFB DAPK1 MXRA5 WFDC2 IFI44 SORD TM9SF3 EIF5A PLXNC1
AGR2 NR2F2 SFRP4 C1R IFITM1 NPY1R GALNT6 GATA6 LGALS3BP COL5A2 CLIC5 ECM2 CPVL OAS1 CILP RSAD2 SPON1 ABCA8 SERPINB9 NAT1 IGF1 MX2 C7 MSLN CFI
PRKACB TMEM176B C1S RNASE1 LCN2 CXCL10 MX1 SLC44A4 SELENOP DNAJA3 CASP7 IFIT1 HBB CHN2 LPAR6 CCL20 CEACAM5 IFI16 CTSK PLEKHF2 NID1 EPCAM LST1 ITGA4 LMO2
CLEC2B IFIT3 MYRF RNF144A ANXA4 COL10A1 TADA2A TLR4 LAMP5 TCN1 LY86 ASRGL1 TMC5 CCNG1 GIMAP6 PRKAR2B CFH PLAAT3 CD99 COL14A1 BTG2 IL1R1 OAS3 SPARC TRIM22
SNHG32 PDLIM3 SCP2 TRIM36 ELOVL5 MOAP1 FGL2 LY96 VWA5A ADD3 EHF RTN1 LGR5 MUC4 COL3A1 ZDHHC6 LUM ADGRG2 ALOX5 SELL MAFB ISG15 SPON2 JCHAIN MS4A6A
OAS2 NLGN4X LYPD1 FRZB LHFPL6 SP110 SERINC5 AKR1C3 PELI2 ITM2C GIMAP4 CRIP1 FCGR2A AIF1 AMIGO2 RGS5 CXCL14 PDIA3 MDK ALDH1A1 ATP10B PDGFRL STAT1 DNAJC12 CDH1
THBS1 VCAN CTSH HEXB ADH1B CCR2 SERPINF1 PTGIS PLIN2 FAM171A1 CD300A COL4A5 TPD52 RFK AEBP1 TPPP3 GCH1 CD48 HNMT SLC39A8 CMAHP CTSS CDH6 WT1 GPRC5A
ENC1 RTP4 EGR3 ARHGDIB ESR1 PLN MNDA LBH ALCAM FUT8 FCGR2B FILIP1L PSMB9 AK4 RARRES1 MMP7 CXCL11 RCBTB2 RCAN2 TUBB2A PLA2G2A PLSCR4 ACTA2 CASP8 MFAP5
DEGS1 PSAP DCLK1 STK17A OLFM4 TRIB2 MUC16 ST6GAL1 BPHL ZFPM2 ELF1 CD302 TJP2 IL20RA IGFBP2 MMP11 CHST15 TXN IL2RG DDX11 IFIT5 CASP1 ERLIN2 RGS10 CLEC7A
GDF15 GAS1 BST2 SAMHD1 SPINK1 ADCY7 LYN PKP2 HOXB7 CD93 ARHGAP26 TFPI ZNF217 NUDT4 ABCA12 DDX60 TNFAIP3 DMBT1 GNAS STEAP1 MS4A4A CXCL12 LGALS9 FYB1 RGS4

Decreased expression (249):
KRT14, KRT5, SIRT3, KRT15, KRT16, CA12, STC2, DSP, TRIM29, SPRR1B, RBM34, CD40, MAGEA3, S100A2, NDRG1, MT1X, GLOD4, KRT17, DNMT3A, KRT6B, SPRR1A, PKP1, SPRR3, POLR2D, TGFBR2,
TIMM22, SPRR2B, CHI3L1, RHCG, BTF3P11, RPS4Y1, LYPD3, KRT6A, FHL1, DSG3, KRT13, CTSZ, EPS8L2, ZIC1, SDC2, RGCC, CD9, AUTS2, PDE8B, CRABP2, FOXD1, TPM2, PI3, S100A8, TM4SF1,
KRT81, SLC38A1, MT1G, PERP, TP63, ID3, IL1B, PER1, S100A7, CLIC3, CALML3, LY6D, MYBPC1, GABRE, PEG10, MT1H, CRYAB, TACC2, CHST2, PRPF8, ANGPT1, FBN2, PRR16, ZNF395, PILRB,
DSC2, TNNT1, AMDHD2, EHD2, CACNA1A, CRCT1, WIF1, DMPK, S100A9, PRSS21, TPD52L1, EIF1AY, TTN, LRRN3, SLC6A8, TCF4, H1-0, HK1, MT1HL1, MAGEA1, PLPP3, PCOLCE2, MICALL1, COQ8A, IGSF3,
SPATA20, MT2A, PFKP, AK1, CKM, AKAP9, SFRP1, IL1RN, DDX3Y, SYNGR3, MXRA7, ACTC1, MMP12, CSRP3, PENK, FGFR3, MTCL1, EXOSC4, CX3CL1, MCM5, PCDH9, WASF2, TRIP13, TIMP3, MET,
TNNC1, LOX, AZU1, RELB, MAGEA12, POSTN, TNNI2, ACTA1, EREG, NFATC3, RTN2, BSG, USP13, HSPB7, ASNS, LCP1, MT1M, MICAL3, ACTN4, TMPRSS11E, MAPK1, COMT, NRXN2, CRNN, SLC2A5,
ENPP2, ITPKB, RPL10, NDRG4, DGCR8, TBC1D1, ADI1, TES, CAD, CREB3L2, ARHGEF4, TSPO, POLD1, IFRD2, BMP2, MAP3K6, PRAME, PDE4DIP, MYL1, MAP7, PKM, CFD, PRKCA, CTPS1, PHLDA1,
NT5DC2, SYNM, SERPINB5, APOC3, SLCO4A1, GPM6B, MGLL, VTN, CXCL5, HRAS, CIAO3, CABIN1, TSR1, ZNF331, CSRP2, GRWD1, NTRK2, FARSA, HOXC10, PPP1R13L, TIMP4, TENT4A, MCM7, CBS, TICAM1,
P3H2, TGFB1, HOOK2, PPL, RANBP1, ANGPT2, TPI1, CTSB, SLC7A1, ECM1, FSD1, SPINK5, PAX5, PDE2A, HGS, PDE4B, GFOD3P, MRM3, KLF7, MYL2, POLRMT, PSCA, ATN1, PPP1R3C, POR,
FGA, TLN1, COL2A1, SFN, ZMYND11, DES, TBL2, PRL, ANPEP, SLC39A14, PSG5, CA11, EVPL, GPR87, DDX39A, CASD1, AURKB, SMTN, PKD1, GPR88, USP36, ACD, DGS2, GOLGA8A

Gene set: STAMBP
STAM binding protein. Cytokine-mediated signal transduction in the JAK-STAT cascade requires the involvement of adaptor molecules. One such signal-transducing adaptor molecule contains an SH3 domain that is required for induction of MYC and cell growth. The protein encoded by this gene binds to the SH3 domain of the signal-transducing adaptor molecule, and plays a critical role in cytokine-mediated signaling for MYC induction and cell cycle progression. Multiple alternatively spliced transcript variants encoding the same protein isoform have been found for this gene. [provided by RefSeq, Jul 2008] (NCBI Entrez Gene Database, 10617)
Link: https://ncbi.nlm.nih.gov/gene/10617
